Organism: Homo sapiens
Source: Enrichr library Proteomics Drug Atlas 2023
Set type: proteins whose abundance changes after treatment with a compound
Resource: https://www.nature.com/articles/s41587-022-01539-0

Up-regulated or higher (145):
AACS, ABHD2, ADAT3, ALAS1, ALKBH2, APOB, AREG, ARVCF, ASIC1, AXIN2, BCL2L12, CASKIN1, CCDC73, CCN3, CCND3, CCNT1, CCNT2, CD63, CDC37, CDCA5, CDK9, CHKB, CLCN2, CLK1, CLK3,
CLK4, CMC2, COASY, COMTD1, CREB3L2, CRY2, CUEDC2, CYP51A1, DALRD3, DDB2, DGCR2, DHCR7, DHFR, DHRS2, DIPK1B, DIXDC1, DNAJB9, DPP7, DUSP14, ENTPD2, EPS8L2, F5, FBXL12, FBXL6, FBXL8,
FBXW5, FDXR, FICD, FKBP14, GCNT1, GDF15, GPATCH3, GSKIP, HERPUD1, HIPK2, HOXB7, ICAM5, IDI1, IER2, IFITM3, IKBIP, INHBA, ISYNA1, JAG1, KAT8, KDELR2, KIAA0513, KMT2B, KMT2C, KSR2,
LDLR, MAP4, MDM2, MESD, MIB2, MROH6, MSX1, MTG2, MYPOP, NAV2, NAXD, NDOR1, NGRN, NMRK1, NR4A1, NR4A2, ORC1, PCSK9, PDE7A, PDE9A, PLA2G15, POLR1D, PPP1R16A, PPP2R3C, PWWP2B,
RBM4, RBM5, RELB, RHOD, RNF149, SEC24D, SEC61A1, SESN2, SIRT7, SLC25A44, SLC30A1, SLC4A2, SPATA7, SPPL2B, SQLE, SRA1, SYTL1, TACC3, TBX3, TENT2, TFAP2E, TIGAR, TLCD3A, TMED3, TMEM128,
TMEM222, TMEM64, TNFRSF1A, TNKS2, TNPO2, TRABD, TRAM2, TRMT1, TSPAN3, TTC17, TTLL4, UPF3A, WDR53, WDR55, ZBTB17, ZKSCAN1, ZNF174, ZNF503, ZNF518B, ZRSR2

Down-regulated or lower (147):
- PDCD4 (programmed cell death 4)
- IFIT3 (interferon induced protein with tetratricopeptide repeats 3)
- ZNF888 (zinc finger protein 888)
- MT1E (metallothionein 1E)
- NBR1 (NBR1 autophagy cargo receptor)
- CASP9 (caspase 9)
- ZNF776 (zinc finger protein 776)
- F3 (coagulation factor III, tissue factor)
- SP100 (SP100 nuclear body protein)
- TMEM185B (transmembrane protein 185B)
- MEGF8 (multiple EGF like domains 8)
- ZNF428 (zinc finger protein 428)
- TRAF5 (TNF receptor associated factor 5)
- ZNF552 (zinc finger protein 552)
- FZD2 (frizzled class receptor 2)
- EPS8 (EGFR pathway substrate 8, signaling adaptor)
- TIMP2 (TIMP metallopeptidase inhibitor 2)
- ATXN7L3B (ataxin 7 like 3B)
- IFT80 (intraflagellar transport 80)
- NOS1AP (nitric oxide synthase 1 adaptor protein)
- BRCA1 (BRCA1 DNA repair associated)
- GJB3 (gap junction protein beta 3)
- BCAR3 (BCAR3 adaptor protein, NSP family member)
- CCDC186 (coiled-coil domain containing 186)
- NES (nestin)
- PPP1R3D (protein phosphatase 1 regulatory subunit 3D)
- ZRANB1 (zinc finger RANBP2-type containing 1)
- GPRC5A (G protein-coupled receptor class C group 5 member A)
- HNRNPA1 (heterogeneous nuclear ribonucleoprotein A1)
- TFPI (tissue factor pathway inhibitor)
- ALKBH6 (alkB homolog 6, nucleotide demethylase)
- OASL (2'-5'-oligoadenylate synthetase like)
- LTBP1 (latent transforming growth factor beta binding protein 1)
- ATF6B (activating transcription factor 6 beta)
- RHOBTB3 (Rho related BTB domain containing 3)
- FURIN (furin, paired basic amino acid cleaving enzyme)
- ATXN3 (ataxin 3)
- SORT1 (sortilin 1)
- PHLPP1 (PH domain and leucine rich repeat protein phosphatase 1)
- YPEL5 (yippee like 5)
- RB1CC1 (RB1 inducible coiled-coil 1)
- EXO1 (exonuclease 1)
- MNT (MAX network transcriptional repressor)
- FOSL1 (FOS like 1, AP-1 transcription factor subunit)
- RBM47 (RNA binding motif protein 47)
- NEBL (nebulette)
- SERPINE1 (serpin family E member 1)
- BSDC1 (BSD domain containing 1)
- RNF115 (ring finger protein 115)
- ADGRG6 (adhesion G protein-coupled receptor G6)
- ESAM (endothelial cell adhesion molecule)
- AHNAK (AHNAK nucleoprotein)
- LRP10 (LDL receptor related protein 10)
- EPN3 (epsin 3)
- LMTK2 (lemur tail kinase 2)
- AZI2 (5-azacytidine induced 2)
- MT2A (metallothionein 2A)
- WNT16 (Wnt family member 16)
- ADIPOR1 (adiponectin receptor 1)
- TRIM38 (tripartite motif containing 38)
- FBXO33 (F-box protein 33)
- ZMYND19 (zinc finger MYND-type containing 19)
- TSPAN31 (tetraspanin 31)
- SORL1 (sortilin related receptor 1)
- GRB7 (growth factor receptor bound protein 7)
- ALDH3B1 (aldehyde dehydrogenase 3 family member B1)
- TNS2 (tensin 2)
- CELSR1 (cadherin EGF LAG seven-pass G-type receptor 1)
- IQGAP3 (IQ motif containing GTPase activating protein 3)
- SLC6A9 (solute carrier family 6 member 9)
- RBM20 (RNA binding motif protein 20)
- ZNF142 (zinc finger protein 142)
- KCNN4 (potassium calcium-activated channel subfamily N member 4)
- TMC4 (transmembrane channel like 4)
- WDR54 (WD repeat domain 54)
- ZKSCAN4 (zinc finger with KRAB and SCAN domains 4)
- KIAA0586 (KIAA0586)
- CA8 (carbonic anhydrase 8 (inactive))
- CEP97 (centrosomal protein 97)
- DLG5 (discs large MAGUK scaffold protein 5)
- SAMD9 (sterile alpha motif domain containing 9)
- ITM2C (integral membrane protein 2C)
- USP53 (ubiquitin specific peptidase 53)
- DNAH9 (dynein axonemal heavy chain 9)
- FOSB (FosB proto-oncogene, AP-1 transcription factor subunit)
- NR1D1 (nuclear receptor subfamily 1 group D member 1)
- LRIG3 (leucine rich repeats and immunoglobulin like domains 3)
- TMEM59 (transmembrane protein 59)
- CCPG1 (cell cycle progression 1)
- PBXIP1 (PBX homeobox interacting protein 1)
- WBP2 (WW domain binding protein 2)
- DUSP5 (dual specificity phosphatase 5)
- ATP8B1 (ATPase phospholipid transporting 8B1)
- SLC16A6 (solute carrier family 16 member 6)
- BCAM (basal cell adhesion molecule (Lutheran blood group))
- COL11A1 (collagen type XI alpha 1 chain)
- VSIR (V-set immunoregulatory receptor)
- GABPB2 (GA binding protein transcription factor subunit beta 2)
- SRGAP3 (SLIT-ROBO Rho GTPase activating protein 3)
- YAP1 (Yes1 associated transcriptional regulator)
- TRAK2 (trafficking kinesin protein 2)
- CADPS (calcium dependent secretion activator)
- AKAP12 (A-kinase anchoring protein 12)
- SMAD3 (SMAD family member 3)
- PEX19 (peroxisomal biogenesis factor 19)
- ZKSCAN8 (zinc finger with KRAB and SCAN domains 8)
- TGOLN2 (trans-golgi network protein 2)
- FZD3 (frizzled class receptor 3)
- CEBPB (CCAAT enhancer binding protein beta)
- CALCOCO1 (calcium binding and coiled-coil domain 1)
- ADGRF1 (adhesion G protein-coupled receptor F1)
- EHBP1 (EH domain binding protein 1)
- CYLD (CYLD lysine 63 deubiquitinase)
- ADD3 (adducin 3)
- RTL8C (retrotransposon Gag like 8C)
- DUSP6 (dual specificity phosphatase 6)
- DHRS3 (dehydrogenase/reductase 3)
- ALMS1 (ALMS1 centrosome and basal body associated protein)
- DNAAF2 (dynein axonemal assembly factor 2)
- TIAM1 (TIAM Rac1 associated GEF 1)
- CHST14 (carbohydrate sulfotransferase 14)
- HLA-F (major histocompatibility complex, class I, F)
- CELSR2 (cadherin EGF LAG seven-pass G-type receptor 2)
- PLOD2 (procollagen-lysine,2-oxoglutarate 5-dioxygenase 2)
- PET100 (PET100 cytochrome c oxidase chaperone)
- USP54 (ubiquitin specific peptidase 54)
- RRM2 (ribonucleotide reductase regulatory subunit M2)
- MAP4K4 (mitogen-activated protein kinase kinase kinase kinase 4)
- CASP4 (caspase 4)
- TNS4 (tensin 4)
- PAIP2 (poly(A) binding protein interacting protein 2)
- PNPLA2 (patatin like domain 2, triacylglycerol lipase)
- ITGB4 (integrin subunit beta 4)
- IP6K2 (inositol hexakisphosphate kinase 2)
- MYO1E (myosin IE)
- SEC14L1 (SEC14 like lipid binding 1)
- RBMS1 (RNA binding motif single stranded interacting protein 1)
- WEE1 (WEE1 G2 checkpoint kinase)
- ZNF217 (zinc finger protein 217)
- FCHO1 (FCH and mu domain containing endocytic adaptor 1)
- PRUNE1 (prune exopolyphosphatase 1)
- HAS3 (hyaluronan synthase 3)
- TPM2 (tropomyosin 2)
- UBE2H (ubiquitin conjugating enzyme E2 H)
- RALGPS2 (Ral GEF with PH domain and SH3 binding motif 2)
- MAFF (MAF bZIP transcription factor F)
- MLPH (melanophilin)

Gene list: UNC2881
